Organism: Homo sapiens
Source: Enrichr library LINCS L1000 Chem Pert
Set type: genes differentially expressed after treatment with a drug or compound
Resource: https://clue.io/

Up-regulated or higher (36):
APOD, ITGAV, CCL20, ANKRD36B, ENPP4, OSBPL8, TBL1X, CD46, TCIM, CDC42BPA, TAC1, JAM3, SCD, DPY19L1, MUC16, CDK19, LGR5, PAM, FADS1, MFHAS1, TNS3, PDE8A, ANKRD10, PRKCB, WNK1,
GLO1, TGM2, PLAT, GOLM1, DPP4, ACLY, HOPX, MYO6, ADGRF5, GALNT12, CLGN

Down-regulated or lower (59):
BTG2, RSL1D1, KRT5, TENT5A, IGL, STAT1, FZD7, HMOX1, SYBU, KRT14, SUV39H1, CITED2, NFKBIA, FABP5, PTPRO, KYNU, MARCKS, MAFB, TFAP2B, ADM, AKR1B10, DUSP2, IFIT1, HES1, DDIT4,
DNAJB1, INHBB, FBXL12, JUNB, EEF1A2, AURKA, ID1, CAV1, FOSL1, MYC, BAMBI, GADD45B, LTF, IRF9, SCGB2A2, CDC25A, ZYX, GNAS, CDKN1B, LYZ, DUSP4, GATA2, GATA3, PLK1, TFF1,
CBR3, TIPARP, ZFP36L2, BTG1, GBP1, IER2, WEE1, NRN1, TFAP2C

Gene list: LJP005 BT20 3H-AS-601245-10
